Organism: Homo sapiens
Source: Harmonizome dataset Carcinogenome Chemical Perturbation Carcinogenicity Signatures
Set type: small molecule perturbation
Association: gene-small molecule perturbation associations by differential expression of gene following small molecule perturbation
Measurement: gene expression by L1000 assay

Increased expression (22):
INPP4B, CARMIL1, ADRB2, CSK, SNAP25, LYN, PEX11A, GSTZ1, COL11A1, KLHL9, RRS1, PRR15L, JADE2, CCNF, CEBPZ, RARRES1, TIMM8A, LCN2, NHERF1, GPATCH8, MRPL44, AHNAK2

Decreased expression (32):
TARBP1, GNAS, C2CD5, GDF15, TRIB3, CCNB2, ITFG1, SPAG4, HMG20B, DHRS7, GNA11, GRWD1, NPDC1, RFC2, OXA1L, VASH2, BSG, NETO2, PLEKHJ1, ZNF586, PRPF4, DHX38, OSBP2, GOLGA8A, RMDN3,
MSX1, BTBD2, PEG10, ABCF3, DDX42, RNF167, RASL10A

Gene list: CRCGN011_HEPG2_24H:M18
n-(4-ethoxyphenyl)urea 0.66 um perturbation at 24 h in HEPG2 (Carcinogenome)
